Gene list: VHL
Organism: Homo sapiens
Source: Harmonizome dataset CM4AI KOLF21J CRISPRi Gene Perturbation Atlas
Set type: gene perturbation
Association: gene-gene perturbation associations by differential expression of gene A following perturbation of gene B
Measurement: gene expression by RNA-seq
von Hippel-Lindau tumor suppressor, E3 ubiquitin protein ligase. Von Hippel-Lindau syndrome (VHL) is a dominantly inherited familial cancer syndrome predisposing to a variety of malignant and benign tumors. A germline mutation of this gene is the basis of familial inheritance of VHL syndrome. The protein encoded by this gene is a component of the protein complex that includes elongin B, elongin C, and cullin-2, and possesses ubiquitin ligase E3 activity. This protein is involved in the ubiquitination and degradation of hypoxia-inducible-factor (HIF), which is a transcription factor that plays a central role in the regulation of gene expression by oxygen. RNA polymerase II subunit POLR2G/RPB7 is also reported to be a target of this protein. Alternatively spliced transcript variants encoding distinct isoforms have been observed. [provided by RefSeq, Jul 2008] (NCBI Entrez Gene Database, 7428)

Increased expression (464):
PFKFB4, FAM13A, PGK1, BNIP3, STC1, LDHA, COXFA4L2, GPI, TAS2R31, GAPDH, ENO1, PRELID2, NMBR, OR56A1, CFAP96, NRN1, IGFBP2, FAM162A, PLOD2, S100A10, PDK1, ADGRE3, COL17A1, DNAH11, TPI1,
WSB1, TBC1D9B, GBE1, PTK6, CCDC152, MIF, KISS1, ZCCHC12, EFCAB3, SLC5A9, PFKFB3, GPRC5D, NMUR2, ADAMTS20, PKM, MST1, PSORS1C1, CA9, ADGB, COL11A1, TUBB8, OR10A2, UNC13C, TNRC6C, IRX3,
DDIT4, HAO2, B4GALNT1, KDM4B, PPP1R14C, PNLIPRP1, PAM, CA5A, DTNA, PDK3, HK2, BHLHE41, GLIS3, RPS4X, HILPDA, LYPLAL1, POFUT4, EPHA6, ADCY8, INSIG2, PCED1B, SLC25A36, TMEM45A, MT1H, SLC15A5,
NUP58, LCN10, FABP4, VSIR, C1orf141, OPRM1, GIPC3, TNFSF10, TCAF2, PGAM1, CXCL9, CXCL2, GRIA2, GBP2, PCDHGA9, PCDH8, AVPR1A, RSPO1, TMPRSS7, WASHC4, DUSP29, SPDYE12, HIC1, EVPL, STEAP4,
FAM9B, SLC10A6, C17orf113, VKORC1, DHRS9, DCST1, DUT-AS1, ZBTB26, KDM5B, LOC112694756, TFRC, SOWAHB, LRRIQ4, NPIPA8, NCCRP1, PLEKHG7, BHMT2, IL2RB, MCPH1, ASGR2, CBLIF, IRX4, GATA2, ULBP3, ASB8,
ASB9, CBLN3, TNFRSF19, PCDHA3, RS1, ISM2, OR52K2, ARHGDIB, GPR4, NTRK2, CYP3A4, RPL10, ASB5, PRG4, ABCB11, COX8C, CACNG2, CCR4, PIWIL3, ERVH48-1, LY6K, C6orf118, TBX5, TBX3, MIA,
KDM3A, GJA9, CABP4, MUC6, TSGA13, PDYN, OVOL3, AANAT, MYBPC1, P4HA2, CLDN16, CXorf65, OR2AG1, RAP2A, SERPINA11, CCER2, XAF1, COX4I2, IQCF1, ABCC12, SLC6A18, COL20A1, GRID2, TXLNB, PARP3,
MLN, TMEM106C, ACER1, NPPC, UCP1, GP1BB, SLC7A9, WFDC6, WFDC8, FITM1, POTEJ, PKDREJ, APBB1, TRPM2, CHI3L2, PCDH10, FOXP2, CLCNKB, LIN7A, SAMD7, UTS2B, POU3F2, GLOD5, GAL3ST2, EFCAB8,
NSUN6, PLA2G4E, CMTM5, FBXO39, CIDEC, ACSM5, CTAGE15, YEATS2, RSPH10B2, C9orf57, RETNLB, QNG1, TECRL, FGR, ACSBG2, PPFIA4, CYP2D6, KCNK18, TEX29, GPC6, IGIP, PAPSS2, C1orf105, CLEC18B, KCNA7,
SERPINB2, KIF11, NLRP3, SOS1, OR4D1, TP63, UBXN10, NXF2, CDH17, LHX5, TGM4, GREM1, P3H2, FBXO42, CCDC192, RAPGEF6, PPP1R3C, RIMKLA, ROBO2, EGLN1, CELF2, RHOQ, CYP2C18, BEND4, NCALD,
LYN, DZIP1L, RNASET2, LHX1, NAT10, INHBE, SLC6A1, CPO, P4HA1, FBXO17, INTS6L, FNTB, GALNT7, GOLGA8A, CD19, ZNF638, C1QL3, MYO1E, FAM222A, SUN1, DYNC2I1, LAMA3, POU5F1, HSD17B10, ARL1,
ENTREP1, LRRC58, NREP, FNBP1, STK17B, SLC2A1, KAZALD1, NELL1, RYBP, GLIS2, FOXN3, PRPH, RALGAPA2, SACK1B, CDCA7L, LNPK, GLG1, WDR54, PCDH19, ATP5PO, ANKZF1, LUC7L3, SLC2A13, MT3, FAM117B,
C3, ADAM2, TIFA, RLF, NEDD4L, UBE2O, CD9, DPP6, PDE4B, WDR26, DLGAP1, TMEM200A, KCTD18, CAPZB, THADA, ARHGAP32, MIMS1, LMBRD2, ZNF724, HIVEP2, ATP11A, VIPR2, IFITM1, TET1, ZMIZ2,
ZNF654, GPT2, EDEM2, PARP8, NOL4, NEFL, PLA2G4C, ZNF395, CCL26, SLC2A3, ALKBH5, SAV1, COL4A3, ENOSF1, DST, ERO1A, TNIP1, UNC13D, ALDOC, ABCC1, ADRA2A, EPC1, CLDN11, CACNB4, FYCO1,
HDHD5, HELZ, CCNG2, COL6A1, ARLN, JAK1, AIF1, GABRA2, IGLON5, SF3B2, ANKRD12, IER3, ZDHHC4, TGIF2, FTH1, PIK3C3, GTF2H2, ME2, CNOT2, CHPF, RAPGEF5, PYROXD2, ZNF43, RWDD3, PLIN2,
VIM, NEFM, ANXA2, HLA-DQB1, SDK1, CLASP1, MTR, BCO1, MXI1, TERT, HSPA4L, AASS, AP2A1, PPME1, PFKP, ELL2, APP, PHLDA1, SNTA1, AK4, SEC14L2, CA3, POLR2H, DDT, VPS4B,
KCNMB1, GCHFR, PPP2R5C, CNMD, LOXL1, IFITM3, TMTC2, PEMT, GSTCD, RIOK3, MTARC2, PIAS2, FSCN1, TMT1A, SLC6A8, RSRC1, MAGI2, SP5, HTR3E, ONECUT1, CTCFL, POMK, SMN2, LNX1, MTMR10,
PHIP, TRIOBP, SPARC, GPAT4, DDHD1, CCN2, TM9SF3, FLT4, SEC61G, ADM, CDKL4, GNA14, UHMK1, ESRP1, FGF11, ZNF212, TRIM33, CDK19, ZNF148, SUCLA2, SEPHS1, DPY19L2, KCNK12, ZSWIM5, LONP1,
DOK3, NPAS2, ALCAM, RPS8, GRB7, RCAN1, TGFA, ZNF184, EEF1AKMT4, SLC8A3, ICA1, PLCB1, CCNI, RUNX1T1

Decreased expression (231):
FDFT1, SOX13, PM20D1, SOX10, ZNF837, FAM24B, LYG1, TOMM5, LRRC27, DCXR, AHSA1, PRDX1, CYB5A, ANKRD49, FRMD5, SLC7A5, PPP1R14B, VHL, H2AZ1, U2AF1, TAF6, FBXL18, AARS1, CCND1, ZNF316,
TNPO3, CDKN2D, MYORG, KIF1C-AS1, PWP2, PMM2, FKBPL, WNT3A, LRRC32, MUC1, CLEC4G, RSPO3, TTLL2, F2, PAG1, ACSM1, SLX1A, TGM2, TRIM73, SLC26A9, EVI2A, PRSS12, LGSN, SDS, ARHGAP40,
PABPC1L2B, MYLK2, SYT15, SMIM43, RAG2, TNFRSF11B, CCR6, ANGPT4, COL7A1, KMO, GTF2A1L, PTPRQ, PSAT1, HSPE1, PRICKLE1, DDX21, SEMA6D, INSIG1, TNNC2, MRPL35, CALM1, CDH3, AAMDC, ZNF3, ANKRD33B,
CUX2, HNRNPM, PTPRS, OAT, TANC1, SF3B5, DOCK4, CCDC28A, HID1, ABR, DEGS1, POLR2J, EIF4EBP1, MCF2, CENATAC, NUDC, UNC5B, PCLAF, TXLNG, GGCT, RNF187, MRPL47, RPL27, RINT1, CYP11A1,
FBXW2, SBK1, ITGAE, MSL1, SCN8A, MICOS10, BEX1, EDNRA, FBXW11, NCOA3, IFFO2, TCEA1, H4C13, STK33, ENTR1, HCLS1, GFM1, TNFRSF1B, CRACDL, PIK3IP1, CCDC66, RFXANK, ATP5MC1, ADCY1, EMD,
ARIH2, ABHD17B, BBC3, HCFC2, DLC1, HSD17B3, BCAN, HDLBP, RGMB, FBXL6, PNN, RNPS1, APPBP2, ZYG11B, AIF1L, FBXO22, ASTN2, PSMB7, MAN2C1, DNM2, NUCKS1, SH3BP2, PAFAH2, TARDBP, CAPZA1,
S100A13, CNTN1, GRIA1, CYCS, CLMP, ZNF674, SLC4A4, DEDD2, SLC16A1, SLC25A39, ATCAY, H4C1, DAG1, HLA-E, GPR37, NFE2L2, TEP1, SCAF4, COA7, LMO4, PA2G4, WNK2, MED14, TAF1A, C3orf38,
MRPS11, CLN3, ORC2, MAPK8IP3, HNRNPAB, TUBA1C, ECD, C19orf33, ENOX1, DCTPP1, TXN, SARAF, VPS41, DAB1, DNAL1, TMEM53, DDR2, CIAO1, PLIN5, RNF212, RUSC1, SUPV3L1, HSPD1, SPOCK3, TMEM220,
PHETA2, KLRG2, AKT2, TNS3, KLHL32, PLD5, SEMA5B, GJA1, PHF5A, AXL, CHCHD3, RNF152, RPGR, MPST, VPS33B, HMGB1, CHRNA7, CCBE1, RPS6KC1, KRI1, CMC2, AP1G1, ZNRF1, MTHFD2, TRPC4,
CTSL, HTT, SOCS1, IFT57, CBL, CPNE7
